RNF40
Homo sapiens, CM4AI KOLF21J CRISPRi Gene Perturbation Atlas, Harmonizome

Up-regulated genes (322):
ABCA12 ABI3BP ADAM20 ADM5 AMBP ANPEP AOC3 APLNR AQP4 ARHGAP15 ARHGDIB ARID5A ARSA ARSF ASB17 ATF5 ATOH7 B3GNT9 BANK1 BBS9 BEAN1 BHLHA9 BLOC1S6 BPIFC BTBD19
C16orf78 C20orf204 C2orf72 C3orf49 C7 CA2 CA7 CALCA CALHM1 CALM2 CCDC13 CCDC28A CCS CD300LG CDKN1B CDO1 CFI CHGB CHRNA3 CLEC14A CLEC19A CLEC4D CLEC5A CLUL1 COL15A1
COL7A1 COLEC10 COX6A2 COXFA4L2 CPB2 CPLX4 CREG2 CSNK1E CSRNP1 CST1 CYB561D1 DCUN1D1 DEFB135 DEGS2 DHX38 DNAH12 DPRX DSP EBF3 EBI3 EBLN2 ECM1 EEF2 EFCAB14 EGR2
ELANE ELAVL3 EMX1 EPM2AIP1 EPPK1 ESR1 ETV3L EVPLL F2RL2 FAIM2 FAM167B FAM174A FAM240C FBXO32 FCRLB FGA FGF5 FGF9 FLVCR1 FMO1 GABRB2 GABRR3 GALNT15 GAN GCNT3
GDNF GDPD4 GIP GJB5 GLRA3 GLUD2 GNRHR GOLGA6B GOLGA6L2 GPC4 GPSM2 GRIA2 GSDMA GUCY1A1 GYS2 H2BC12L H2BC13 HEATR9 HEPACAM HLA-DMB HLA-DOB HNRNPA3 HRG HRH1 HRH4
HSD17B13 IFI27 IGBP1 IGF1 IGSF10 IKZF3 IL36RN IVD KLRF1 KRT222 LGSN LIN52 LIPH LOC102724877 LRRK2 MAGEA2B MAGIX MASP1 MC5R MDFIC2 MDM4 MED13 MGAM MICAL2 MLIP
MOV10L1 MPPED1 MRC1 MROH6 MRPL2 MS4A4A MSANTD1 MTG2 MYCT1 MYLK2 MYO1A NDC1 NIBAN1 NLRP1 NME5 NOBOX NOMO2 NONO NOS3 NPM1 NR2C1 NRAP NRBP2 NRF1 NRN1
NSMCE2 NTF4 NUTM2D NWD2 NXPH4 OR11H4 OR14A16 OR2A1 OR2A14 OR2A5 OR51I2 OR52N2 OR6B1 OR8D4 PABPC1 PABPC4L PAIP1 PARD3B PCDH12 PCDHA2 PCDHGA3 PCSK4 PDC PDK4 PINX1
PLA1A PLAAT4 PLN PMIS2 PNMA6F PODXL POLG2 POLR3C PON3 POTEI PPBP PPP1R17 PPP6R3 PRB4 PRDM1 PRR35 PRSS21 PTPN6 PTPN7 PTPRK PVALEF PXDC1 RAB3GAP1 RAP1A RASD1
REM1 RGS4 RIMBP3C RLBP1 RNF2 RRM2 RSPH1 RSPH10B RTF1 RTL9 SACK1A SAP18 SCEL SCN10A SCNN1D SELL SELPLG SERBP1 SETD2 SFTA2 SFXN3 SHD SIDT1 SIM2 SLAMF6
SLC15A5 SLC22A8 SLC26A4 SLC29A3 SLC30A10 SLC37A3 SLC4A1 SLC4A5 SLC6A12 SLC6A18 SLC7A9 SLF1 SMG6 SNRPF SOSTDC1 SPATA32 SPCS1 SPDYE6 SPINK6 SPOCK2 SPRR1B SRPRB SRRM2 SSU72L6 STAP1
SULT2A1 SYCP1 TAS2R19 TAS2R4 TAS2R5 TCF7L2 TGM3 TGM6 TLR2 TMEM204 TMEM216 TMEM86A TMEM87A TMPRSS13 TNFRSF13B TNFSF15 TPTE2 TRIM50 TTLL10 TTLL9 TUBA3D UBA7 UBE2B UBE2D2 UBE2H
UHMK1 UNC45B UNC5D UNC93A UPF2 VAX2 VIT VTCN1 VWF WBP2NL WFIKKN2 WNK4 WNT7B WNT9B YBX1 YY2 ZBTB44 ZCCHC9 ZNF28 ZNF317 ZNF70 ZNF792
